Gene list: CPC003 HA1E 24H-tripelennamine citrate-10.0
Species: Homo sapiens
Database: Enrichr library LINCS L1000 Chem Pert
Set type: genes differentially expressed after treatment with a drug or compound
Resource: https://clue.io/

Up-regulated or higher (121):
ABI2, ACD, ADRA1A, AGL, AKR1B1, AOX1, APOOL, ARHGEF12, ARSD, ATP1B1, BICD2, BNIP3, BRD3OS, CAD, CAST, CCND2, CD4, CDH3, CEP76, CFAP68, CLCNKB, CLIP1, CPD, CRYGB, CXCL2,
CXCR5, DNMT1, DPF2, EPS8, ERG28, ETF1, FAM234B, FERMT2, FOXM1, GAPDH, GCLC, GOLGA2, H2BC8, HFE, HSPG2, HUNK, HUS1, IDUA, IFNAR1, IGHMBP2, IL16, INO80B, IPO7, ITGA2B, ITGA4,
ITGB1BP1, ITGB3, ITPR1, JAK3, JPT2, KAT7, KATNA1, KAZN, KDM4A, KHDRBS3, KIF22, KLHL22, LAMP2, LETM1, LHX1, LRTM1, LSM14A, MAPK1IP1L, MARS1, MPP3, NPAS2, NPBWR2, NPM1, NPTN, NR2F6,
NR3C1, NRXN2, NRXN3, NTRK2, OSBPL7, PATJ, PCBD1, PCNA, PGAM1, PLCE1, PMP22, POLR1C, POU4F2, PPP6R1, PRPF18, PSG3, PSMD10, PTMA, PWP1, RB1, RBKS, REEP5, RELB, RNF167, SEC63,
SFRP1, SIGLEC8, SPICE1, ST8SIA2, SYNRG, SYTL2, TADA3, TAF6, TAFAZZIN, TAPBPL, TAX1BP1, TBC1D1, TBX10, TCTN1, TFAP2A, TIMP3, TJAP1, TRAM2, TXNRD1, UBR7, YME1L1

Down-regulated or lower (37):
CIB2, CEP135, AKT3, ADCY2, MELK, EPHB1, ATP8A1, EPHA7, DHRS2, EHMT1, HLF, PPP1R17, AKR1C1, EDNRB, TOP2A, NOSIP, BHMT, GTF2E2, ZNF287, PVRIG, ARL3, ATF4, CEP83, CCL5, BAX,
BABAM2, DNAJC4, EVA1B, CACTIN, EGOT, CSH1, CENPM, HCG4B, ATP7A, C2orf72, POLB, SPX
